Organism: Homo sapiens
Source: Enrichr library LINCS L1000 Chem Pert Consensus Sigs
Set type: genes differentially expressed after treatment with a drug or compound
Resource: https://maayanlab.cloud/sigcom-lincs/#/Download

Up-regulated or higher (247):
GREM1, COL16A1, S100B, IFIT1, MATN2, TENT5C, CEBPZ, XAF1, BMPR1A, NUP107, CDH1, GTPBP8, GINS1, LTB, TXNDC9, TCF7L1, THBS2, CILP, CYP1B1, GNAL, ORC1, RAB11FIP2, HOXB6, ANGPTL2, NAA15,
SLC43A3, SORBS3, HLA-DQA1, AMIGO2, DENND1B, CD58, ADA, CXCL10, UTP3, PIM2, CHRDL1, SIKE1, GADD45A, RHOBTB3, SERPINF1, APOBEC3G, SLC20A1, TMT1A, MFAP5, CDH19, WDR7, MYBL1, PLK1, PRPF4, EIF1AX,
CDC20, COL4A2, IGFBP5, NVL, CAD, SFRP4, RAD54B, BBX, ZNF83, ENPP1, PAXIP1, SNAI2, DCPH1, CXCL13, PGAM1, TMEM255A, EXOSC4, LAMA4, DSE, POSTN, MT1M, IGF1, SCUBE2, CXCL14, GTF3A,
CHRNA9, IARS2, MXRA5, SNX10, C2CD2, LY6E, MPPED2, TMEM176B, FGFR1, CTSC, EXOSC2, NR2F2, TRPS1, HILPDA, FERMT2, SLC35D1, TES, EDNRA, HNRNPL, PAK1IP1, TNC, TGFBI, ARHGAP19, LSM5, ADAM19,
ADIPOQ, THBS4, FKBP1B, OBSL1, PSMA7, VDAC1, APOD, PLN, RAMP1, ADAMTSL3, TAGLN, PTGIS, PLAU, DMD, PTK2, FGL2, RAB20, GAS1, KRT14, ELAC2, IDO1, FZD2, CYTL1, CD320, MYC,
ADGRF5, NUCKS1, HOXC6, IGHMBP2, ELF4, C1R, CNPY3, SETD6, CDKN2C, SUV39H1, SLC2A1, SCAF4, NPIPB3, CCND2, HEATR1, PLAT, STK26, HACD2, SLC39A6, MXRA8, DACT1, FAP, HOXC10, AXL, CXCL9,
RBM34, CCN1, RNF139, REV1, HOXB2, NOTCH2NLA, THAP11, PDGFRL, WASL, RAB29, SFRP1, NFAT5, ZFHX4, PTGER3, KCND3, IMP3, LPL, IFRD2, BST2, TIMM9, TIMP1, CD44, BPHL, BCHE, COL11A1,
DSCC1, RTN2, MMP9, VCAM1, SOWAHC, HAUS3, MEOX2, IRF8, MAMLD1, CCL19, KCNJ8, LSAMP, DPT, EFEMP1, TSN, DBF4, PPP1R1A, SLC5A6, TRAF5, SLC25A6, OSBPL10, AKAP1, CCL8, FKBP14, RARRES2,
POP7, ISLR, PDZRN4, PPT1, ASPN, ITM2C, THY1, LAMB1, CTSK, SLC46A3, FANCI, GTSE1, DLC1, TMEM158, GPR183, ESR1, SMC1A, ALG5, COL10A1, COL4A1, HERC5, URB2, LGALS3BP, FRZB, WDR43,
NID2, JCHAIN, CDH3, TOMM20, AKR7A2, PROM1, PFKM, TMEM185B, BUB1, SLC29A1, HELLS, WDR3, NUP210, PDZD2, NDC80, PARVA, GPX3, STK10, AMOTL2, TM9SF3, CDC25A, MT1E

Down-regulated or lower (244):
ABCG2, ABHD4, ABHD6, ABLIM1, ACACA, ACP6, ADAM10, AGR2, AHCYL1, AKR1B10, ALCAM, ALDH1A1, ALDH3A2, ALDH3B1, ALOX5AP, AMACR, ANXA3, ARF4, ARG1, ARHGEF3, ARID4B, ASNS, ATF3, ATP2B1, ATP5PD,
ATP9A, AZU1, BAMBI, BASP1, BCR, BEX1, BMP6, C5AR1, CAMK2N1, CAVIN2, CCDC92, CD52, CDK2AP2, CDKN1A, CDR2L, CEACAM6, CEBPB, CES1, CHAC1, CLC, CLEC11A, CLEC2B, CLGN, CLU, COG7,
CPA3, CPD, CRISP3, CSRP1, CSTA, CXADR, CXCL2, CXCL5, CXCL8, CYBA, CYBB, CYCS, DAB2, DACH1, DAD1, DAPK1, DDIT4, DHCR24, DKK1, DLK1, DPYSL2, DUSP1, EIF5, ELANE, ELL2,
EPAS1, EPB41L4B, ERAP2, ERG, F2RL1, FAM107A, FCN1, FGFR4, FGG, FLRT3, FUCA1, G6PD, GALNT12, GALNT6, GALNT7, GASK1B, GATA2, GCA, GCLM, GJA1, GNAI1, GNG11, GPX2, GRIA2, GRK2,
GSTA4, HGD, HIPK3, HMGCS1, HMOX1, HSPA6, IFT20, IL33R, IL6ST, ITGA6, JUNB, JUND, KCNJ2, KDM5D, KIF1B, KLF2, KLF4, KLF5, KRT81, LBH, LCN2, LGR5, LIG4, LIMCH1, LMO3,
LMO4, LRRC8B, LTF, MAFB, MALL, MAN1A1, MAP7, MARCKS, MEF2C, MEX3D, MGAM, MGST3, MKNK2, MLF1, MORF4L2, MS4A3, MSMO1, MYB, MYO6, MYRF, NAV3, NEBL, NEU1, NOP10, NPY,
NQO1, NR2F1, NR3C1, NR4A1, NRP1, NTS, NUMB, PCDH9, PCK2, PDLIM1, PEA15, PF4, PFKL, PGD, PHYH, PI3, PON3, PPP1R15A, PPP2CB, PRG2, PRKCA, PRKCH, PRSS21, PRTN3, PSAT1,
PSD3, PTX3, RCAN1, REEP5, RELB, RGCC, RHOB, RHOBTB1, RHOC, RNASE1, RPS4Y1, RPS6KA2, RRP12, RSRP1, S100A10, S100A11, S100A12, S100A8, S100A9, S100P, SAT1, SCARB2, SCEL, SERPINB2, SFTPA2,
SFTPB, SLC25A46, SLC7A11, SLCO1B3, SLPI, SMCO4, SNAP25, SOX11, SOX9, SPP1, SQLE, SREBF2, SRGN, STC2, STEAP1, STMN2, STXBP2, SYT1, TACSTD2, TAGLN2, TBX3, TCIM, TGFBR2, TLE4, TLR4,
TM4SF1, TM6SF1, TMSB15A, TOX3, TPSAB1, TPSB2, TSC22D3, TSPAN8, TSPO, UCHL1, UNC13B, VAT1, VEGFC, VLDLR, VPS37B, WASHC4, WIPI1, ZDHHC11, ZNF395

Set: Palmitoylethanolamide
